# BRD-U82589721_-666_A375_6.0_h_10.0_um

Organism: Homo sapiens
Source: Harmonizome dataset LINCS L1000 CMAP Signatures of Differentially Expressed Genes for Small Molecules
Set type: small molecule perturbation
Association: gene-small molecule associations by differential expression of gene following small molecule perturbation
Measurement: gene expression by L1000 assay

Increased expression (73):
- 1060P11.3
- ADA2 (adenosine deaminase 2)
- ANKRD10 (ankyrin repeat domain 10)
- CA2 (carbonic anhydrase 2)
- CBS (cystathionine beta-synthase)
- CCL5 (C-C motif chemokine ligand 5)
- CCNA1 (cyclin A1)
- CD24 (CD24 molecule)
- CD74 (CD74 molecule)
- CDC42 (cell division cycle 42)
- CDKN1B (cyclin dependent kinase inhibitor 1B)
- CHI3L1 (chitinase 3 like 1)
- CITED2 (Cbp/p300 interacting transactivator with ED-rich tail 2)
- CKB (creatine kinase B)
- CLEC10A (C-type lectin domain containing 10A)
- CLEC11A (C-type lectin domain containing 11A)
- COL15A1 (collagen type XV alpha 1 chain)
- CPE (carboxypeptidase E)
- CRISP3 (cysteine rich secretory protein 3)
- CST7 (cystatin F)
- CSTA (cystatin A)
- CTNND1 (catenin delta 1)
- CTSG (cathepsin G)
- CXCL10 (C-X-C motif chemokine ligand 10)
- CXCR4 (C-X-C motif chemokine receptor 4)
- DEFA4 (defensin alpha 4)
- DSP (desmoplakin)
- EEF1A2 (eukaryotic translation elongation factor 1 alpha 2)
- EGR2 (early growth response 2)
- EIF2S3 (eukaryotic translation initiation factor 2 subunit gamma)
- EPS8L1 (EPS8 signaling adaptor L1)
- EREG (epiregulin)
- F13A1 (coagulation factor XIII A chain)
- FUT1 (fucosyltransferase 1 (H blood group))
- GUCY1A1 (guanylate cyclase 1 soluble subunit alpha 1)
- H1-2 (H1.2 linker histone, cluster member)
- H2AC6 (H2A clustered histone 6)
- H2BC10 (H2B clustered histone 10)
- H2BC12L (H2B clustered histone 12 like)
- H2BC21 (H2B clustered histone 21)
- H2BC4 (H2B clustered histone 4)
- H2BC5 (H2B clustered histone 5)
- H2BC6 (H2B clustered histone 6)
- H2BC7 (H2B clustered histone 7)
- H2BC8 (H2B clustered histone 8)
- H2BC9 (H2B clustered histone 9)
- H3C10 (H3 clustered histone 10)
- IGFBP5 (insulin like growth factor binding protein 5)
- IGL (immunoglobulin lambda locus)
- IL32 (interleukin 32)
- LAMP2 (lysosome associated membrane protein 2)
- LDOC1 (LDOC1 regulator of NFKB signaling)
- LGALS1 (galectin 1)
- NR4A2 (nuclear receptor subfamily 4 group A member 2)
- OLFML2A (olfactomedin like 2A)
- PDLIM3 (PDZ and LIM domain 3)
- PRUNE2 (prune homolog 2 with BCH domain)
- PTGER4 (prostaglandin E receptor 4)
- PXDN (peroxidasin)
- RGCC (regulator of cell cycle)
- S100A8 (S100 calcium binding protein A8)
- SCGB1D2 (secretoglobin family 1D member 2)
- SFRP4 (secreted frizzled related protein 4)
- SLC38A1 (solute carrier family 38 member 1)
- STC2 (stanniocalcin 2)
- TENT5A (terminal nucleotidyltransferase 5A)
- TFPI2 (tissue factor pathway inhibitor 2)
- TMSB15A (thymosin beta 15A)
- TNNT1 (troponin T1, slow skeletal type)
- TPSAB1 (tryptase alpha/beta 1)
- TUBA1A (tubulin alpha 1a)
- WT1 (WT1 transcription factor)
- XIST (X inactive specific transcript)

Decreased expression (37):
- DKK1 (dickkopf Wnt signaling pathway inhibitor 1)
- HMGCS1 (3-hydroxy-3-methylglutaryl-CoA synthase 1)
- RASA1 (RAS p21 protein activator 1)
- SPINK1 (serine peptidase inhibitor Kazal type 1)
- GSTA4 (glutathione S-transferase alpha 4)
- CCND1 (cyclin D1)
- SNX11 (sorting nexin 11)
- PTPN12 (protein tyrosine phosphatase non-receptor type 12)
- CEACAM5 (CEA cell adhesion molecule 5)
- NUSAP1 (nucleolar and spindle associated protein 1)
- SLC25A13 (solute carrier family 25 member 13)
- CCNA2 (cyclin A2)
- POLE2 (DNA polymerase epsilon 2, accessory subunit)
- CD58 (CD58 molecule)
- TXNDC9 (thioredoxin domain containing 9)
- EIF5 (eukaryotic translation initiation factor 5)
- EDNRB (endothelin receptor type B)
- PDGFA (platelet derived growth factor subunit A)
- HOXC6 (homeobox C6)
- RXYLT1 (ribitol xylosyltransferase 1)
- TLCD3A (TLC domain containing 3A)
- CDH2 (cadherin 2)
- CSNK1A1 (casein kinase 1 alpha 1)
- PTX3 (pentraxin 3)
- TBP (TATA-box binding protein)
- RRM2 (ribonucleotide reductase regulatory subunit M2)
- MRPS2 (mitochondrial ribosomal protein S2)
- GPRC5A (G protein-coupled receptor class C group 5 member A)
- HSPA1A (heat shock protein family A (Hsp70) member 1A)
- TMEM100 (transmembrane protein 100)
- CIAPIN1 (cytokine induced apoptosis inhibitor 1)
- TSPAN8 (tetraspanin 8)
- FOSL1 (FOS like 1, AP-1 transcription factor subunit)
- EPHA3 (EPH receptor A3)
- INPP4B (inositol polyphosphate-4-phosphatase type II B)
- NRN1 (neuritin 1)
- NAT1 (N-acetyltransferase 1)
